Organism: Homo sapiens
Source: Harmonizome dataset LINCS L1000 CMAP CRISPR Knockout Consensus Signatures
Set type: gene perturbation
Association: gene-gene associations by differential expression of gene A following perturbation of gene B
Measurement: gene expression by L1000 assay

Increased expression (250):
PCNA, ADIRF, GRIA2, DEFB1, SPON1, TXNDC9, KLK6, SCNN1A, CRIP2, ZMYM2, TMEM100, GPX3, PCK1, TM4SF1, CLU, VCAM1, MT1M, NNMT, CLIC5, NSDHL, KRT18, ADAMTS1, TRIB3, CRIP1, RAI2,
PUF60, TSPAN12, FGFR2, MSLN, KLK10, EPCAM, IDH3B, ESRP1, HSPA2, BCAT2, IRS2, TNS3, RFC5, SYBU, ARHGAP29, KCNK3, WT1, ATP6AP1, ID1, COPS7A, SPARCL1, TCF4, SORBS3, IL1R1, MANSC1,
KLK8, PPL, SNRPB, FIS1, BCHE, MYO5C, TCIM, MAGED1, FABP1, AQP1, C14orf132, SOSTDC1, CPT1A, SPINT2, GTF3A, IDI1, KRT7, SLPI, BLTP2, SPEN, IGFBP2, LRIG1, MICU2, GRB7, ZMIZ1,
SCEL, GALNT14, PDK4, ASNS, SLBP, DSTN, MS4A3, NME4, SOX17, GPM6B, DEFA4, LAMA5, FGFR3, GAS6, ZBED2, TSPAN7, C2CD5, LIMCH1, BMP2, ODC1, RAD51AP1, GULP1, MUC16, ESR1, KLK7,
PCLO, PCGF2, TMX4, MLF2, PLXNB1, ELANE, GINS1, TUBB2A, SLC35F2, EMX2, KIAA0232, MYO1D, DNAJC12, SLC25A13, ST6GAL1, CLEC3B, RNASE1, ID4, PLK1, IGFBP4, SLC18A1, HOXD3, CLDN3, CXCL6, ACKR1,
CAMK2N1, POP7, AIFM1, DAAM2, CANT1, TACC2, NUDT15, KRT8, TNNT1, PRKCZ, SMAD7, STARD7, CYC1, DMAC2L, TRIM28, GRAMD1C, TBC1D16, SPRED2, FZD5, NXN, FBXO21, LEPR, RAB13, NCOA6, C1R,
TPSAB1, DCK, ZFPM2, ST6GALNAC5, COX7A1, GAB2, ATP6V1B1, MEPCE, UVRAG, SEMA5A, DNASE1L3, ARID4A, FABP4, HNRNPA1, SRI, VBP1, MAEA, MDH2, PCSK1, IRAK1, MKKS, EIF6, BTBD3, FBXO5, APMAP,
SF3B2, MT1G, FAM107A, VPS28, CDR2L, KCNE4, KIF16B, CDH1, BCAP31, ITM2C, KIAA0040, PRTN3, RPS6KA2, FMR1, GPAA1, AP2M1, TNS1, BID, UBAP2L, PANK2, QPCT, COL6A1, ANXA3, POLR2H, TACC3,
MLF1, EMP2, ACTN4, MAVS, SEMA3F, ENOPH1, PIP4K2C, AKR1C3, ARG2, CPB1, GALNT3, C1S, VAMP8, YY1AP1, AMOTL2, LAMA3, CCNB1, MMRN1, PLTP, MT1F, CETN2, CLDN1, SPC25, TPD52, JUP,
EIF4A3, KHDRBS3, NCALD, PNOC, CLDN5, NXT1, E2F8, SEPHS2, SLC26A3, CYP4B1, RAPGEF5, KRT20, UBE2S, ZNF217, TASP1, CUL3, CFH, CLPX, ELF1, ADI1, ANKS1A, SST, GOT2, FOXG1, ZCCHC24

Decreased expression (249):
TMEM158, IKBKE, LTF, SPINK2, NRIP3, POSTN, IL2RG, CD52, CXCL10, RHOBTB3, IFRD2, PLAAT4, IFI6, DKK1, HLA-DQA1, BST2, S100A8, GABRP, SERPINA1, PDZK1IP1, AK4, SLC6A14, CXCL14, KYNU, CLEC7A,
DLK1, CD3D, GLUL, VNN1, DPYD, IFI27, F3, CD8A, PPBP, GZMA, GSTM3, LEF1, IFITM1, AP1S2, ARHGAP32, TNFSF10, HNMT, TNFSF4, RCBTB2, IL7R, FCGBP, SERPINB9, RPS4Y1, NPR3, IFI44,
LGALS2, LYN, RSAD2, SRC, S100A10, PNMA2, GTPBP8, ADM, GBP1, LCK, DAPK1, P2RX5, MFAP2, LGALS13, SIRT3, TUBB2B, GNLY, PRF1, CHST2, IFI44L, FGL2, NRGN, IDO1, ITGB1BP1, CEMIP,
COCH, SLC25A37, REEP1, NQO2, KLF2, COL15A1, ITK, ITM2A, S100A7, SLC47A1, PSMD10, EGR2, CXCL9, CASP1, RASGRP1, RAB14, TPBG, GPC3, AIM2, SLC16A1, CD48, OXA1L, CHST15, FZD2, TESC,
CD3E, LTA4H, CTSH, FYB1, MME, RPL36, DIPK1A, HDGFL3, PRKAR2B, OAS1, HLA-F, CYBB, FMO2, TXNIP, MOXD1, XPO7, NELL2, PKIA, FST, ELOVL5, CCR5, AIF1, SNAI2, NKX3-1, MLLT3,
CA12, CCL5, PTGER4, PBX3, ANGPT1, CLDND1, RNASE6, LPAR6, FGR, MSRB2, ZNF91, BBX, SELL, SLC7A7, MMP12, PIP4K2A, MDFIC, RGS10, IFITM3, SLAMF7, PRKCB, TBC1D31, RCAN1, DUSP6, FCN1,
MAN2A1, CD84, PXDN, PLBD1, TFPI, BCL11B, ACTG2, IPO7, FOXN3, RIN2, CD2, ERAP1, BPHL, HLA-DOB, DDX60, AFP, DUOX2, ITGAM, RRAGD, SV2C, TYMP, MYBPC1, FN1, CDH3, CERT1,
APOD, GPR88, SERPINB8, MCTP1, ARMCX3, IL2RB, ZBTB43, HOPX, SLAMF8, BCAS3, PRODH, PSMB9, PLXDC1, IFITM2, TLR2, CAMK1, SERPINB1, NBPF10, PCP4, CHRNA3, IFIT3, HCP5, RGS4, LSM5, KRT5,
NNAT, WIPF1, PIPOX, IL32, HAS2, SPDEF, PEG3, XAF1, SERPINA3, LY96, PRKCQ, PSTPIP2, RAI14, SLC5A6, WSB1, POU2AF1, MUC5B, OAS2, MYL1, CD99, SP140L, DPP4, CREB3L1, EIF5A, FRS2,
KDM5D, UBB, DENND1B, BIN2, CASP10, KCNJ2, SLC25A6, HSPA5, MICAL2, RDX, BTN3A1, IGSF6, TFF1, MED13, NPM3, HLA-B, ATP8B4, PRDX2, CD247, CLEC2B, SPATA20, LYZ, STAT1, PHLDA1

Set: HUS1
HUS1 checkpoint homolog (S. pombe). The protein encoded by this gene is a component of an evolutionarily conserved, genotoxin-activated checkpoint complex that is involved in the cell cycle arrest in response to DNA damage. This protein forms a heterotrimeric complex with checkpoint proteins RAD9 and RAD1. In response to DNA damage, the trimeric complex interacts with another protein complex consisting of checkpoint protein RAD17 and four small subunits of the replication factor C (RFC), which loads the combined complex onto the chromatin. The DNA damage induced chromatin binding has been shown to depend on the activation of the checkpoint kinase ATM, and is thought to be an early checkpoint signaling event. Alternative splicing results in multiple transcript variants. [provided by RefSeq, Feb 2011] (NCBI Entrez Gene Database, 3364)
Link: https://ncbi.nlm.nih.gov/gene/3364
